lincomycin
Homo sapiens, Harmonizome dataset LINCS L1000 CMAP Chemical Perturbation Consensus Signatures

Set type: small molecule perturbation
Association: gene-small molecule associations by differential expression of gene following small molecule perturbation
Measurement: gene expression by L1000 assay

Decreased expression (4):
- WLS (Wnt ligand secretion mediator)
- DACH1 (dachshund family transcription factor 1)
- DKK2 (dickkopf Wnt signaling pathway inhibitor 2)
- EGR2 (early growth response 2)
